LJP009 MCF7 24H-ZM-447439-1.11
Homo sapiens, Enrichr library LINCS L1000 Chem Pert

Set type: genes differentially expressed after treatment with a drug or compound
Resource: https://clue.io/

Up-regulated or higher (67):
- ACP3 (acid phosphatase 3)
- ALDH1A3 (aldehyde dehydrogenase 1 family member A3)
- ALDH5A1 (aldehyde dehydrogenase 5 family member A1)
- ARHGAP29 (Rho GTPase activating protein 29)
- BNIP3L (BCL2 interacting protein 3 like)
- BPTF (bromodomain PHD finger transcription factor)
- BTG2 (BTG anti-proliferation factor 2)
- CALD1 (caldesmon 1)
- CAV1 (caveolin 1)
- CAV2 (caveolin 2)
- CCNG1 (cyclin G1)
- CCNG2 (cyclin G2)
- CD9 (CD9 molecule)
- CDKN1A (cyclin dependent kinase inhibitor 1A)
- CLGN (calmegin)
- CSGALNACT1 (chondroitin sulfate N-acetylgalactosaminyltransferase 1)
- CTSA (cathepsin A)
- CXCL11 (C-X-C motif chemokine ligand 11)
- DCN (decorin)
- DDIT4 (DNA damage inducible transcript 4)
- DUSP1 (dual specificity phosphatase 1)
- F2RL1 (F2R like trypsin receptor 1)
- GALNT7 (polypeptide N-acetylgalactosaminyltransferase 7)
- GBP2 (guanylate binding protein 2)
- GDF15 (growth differentiation factor 15)
- GSTM3 (glutathione S-transferase mu 3)
- H1-2 (H1.2 linker histone, cluster member)
- H2AC6 (H2A clustered histone 6)
- H2BC12 (H2B clustered histone 12)
- H3C10 (H3 clustered histone 10)
- HTATIP2 (HIV-1 Tat interactive protein 2)
- IL32 (interleukin 32)
- IL6ST (interleukin 6 cytokine family signal transducer)
- IMPDH2 (inosine monophosphate dehydrogenase 2)
- KLHL24 (kelch like family member 24)
- KLK2 (kallikrein related peptidase 2)
- KLK3 (kallikrein related peptidase 3)
- LMO3 (LIM domain only 3)
- MYO6 (myosin VI)
- NEBL (nebulette)
- NELL2 (neural EGFL like 2)
- PDCD4 (programmed cell death 4)
- PIP (prolactin induced protein)
- QPCT (glutaminyl-peptide cyclotransferase)
- RND3 (Rho family GTPase 3)
- RPS27L (ribosomal protein S27 like)
- SMAD3 (SMAD family member 3)
- SNAP25 (synaptosome associated protein 25)
- SNHG32 (small nucleolar RNA host gene 32)
- SPON1 (spondin 1)
- SQSTM1 (sequestosome 1)
- STAT1 (signal transducer and activator of transcription 1)
- SVIL (supervillin)
- SYT1 (synaptotagmin 1)
- TFPI (tissue factor pathway inhibitor)
- TNFRSF10B (TNF receptor superfamily member 10b)
- TPM2 (tropomyosin 2)
- TPP1 (tripeptidyl peptidase 1)
- TRIM22 (tripartite motif containing 22)
- TTC3 (tetratricopeptide repeat domain 3)
- TUBB2A (tubulin beta 2A class IIa)
- VDAC1 (voltage dependent anion channel 1)
- WNT5A (Wnt family member 5A)
- WSB1 (WD repeat and SOCS box containing 1)
- XIST (X inactive specific transcript)
- YPEL5 (yippee like 5)
- ZMAT3 (zinc finger matrin-type 3)

Down-regulated or lower (44):
S100A9 KIF14 MCM5 CXCL12 TIMP3 MPO RPS4Y1 AGT ALOX5AP PRG2 TUSC3 TUBA4A ITM2A PPP1R3C CALM3 EIF1AY SKP2 FABP5 CX3CR1 YWHAE FABP7 BIRC5 PDE2A CORO1A KDM5D
MAPKAPK5 TCN1 ELN MCM4 PODXL MCAM VGLL4 COXFA4L2 SERPINE2 NR1H2 HSD17B2 PLK1 DDX3Y ADISSP PXMP2 CTSG PKM KIAA0930 CDC20
